Gene set: LJP006 SKBR3 3H-canertinib-10
Species: Homo sapiens
Database: Enrichr library LINCS L1000 Chem Pert
Set type: genes differentially expressed after treatment with a drug or compound
Resource: https://clue.io/

Up-regulated or higher (34):
SPTSSA, AGR2, ABCB1, CXCL12, DDIT4, RGS2, RAMP1, EFNA1, HSPA6, MAP7, JADE2, AZGP1, TFAP2B, IGFBP4, CLEC11A, NBPF10, PENK, PDZK1, SFRP1, LOC100272216, MINDY1, CADPS2, PLCB1, SORD, HMOX1,
TMT1A, TSC22D3, DNAJB1, HSPA1A, ASMTL, RPS4Y1, CALB1, DDAH1, GPR37

Down-regulated or lower (26):
- SNAI2 (snail family transcriptional repressor 2)
- CAMK2N1 (calcium/calmodulin dependent protein kinase II inhibitor 1)
- KRT14 (keratin 14)
- LAPTM4B (lysosomal protein transmembrane 4 beta)
- SST (somatostatin)
- CXCL14 (C-X-C motif chemokine ligand 14)
- NOP16 (NOP16 nucleolar protein)
- SLPI (secretory leukocyte peptidase inhibitor)
- IER3 (immediate early response 3)
- NSG1 (neuronal vesicle trafficking associated 1)
- FRZB (frizzled related protein)
- CLTB (clathrin light chain B)
- IFI16 (interferon gamma inducible protein 16)
- JAG1 (jagged canonical Notch ligand 1)
- TM4SF1 (transmembrane 4 L six family member 1)
- SPINK4 (serine peptidase inhibitor Kazal type 4)
- PPA1 (inorganic pyrophosphatase 1)
- CDC25A (cell division cycle 25A)
- GBP1 (guanylate binding protein 1)
- CD24 (CD24 molecule)
- NOP56 (NOP56 ribonucleoprotein)
- SPP1 (secreted phosphoprotein 1)
- SUB1 (SUB1 regulator of transcription)
- PI3 (peptidase inhibitor 3)
- MARCKSL1 (MARCKS like 1)
- CCL2 (C-C motif chemokine ligand 2)
